Organism: Homo sapiens
Source: Enrichr library LINCS L1000 Chem Pert
Set type: genes differentially expressed after treatment with a drug or compound
Resource: https://clue.io/

Up-regulated or higher (106):
ABCB6 ACTL7A ADCY9 AGPAT1 ALDH9A1 ALDOA ANKRA2 AOX1 APMAP ARHGEF12 ARID4B ATP2B1 ATP6V0E1 BRD3OS CCDC30 CD24 CDC14B CEP76 CLEC1B CMAS COPS7B COPS8 COPZ1 CPD CTNNAL1
CXCR5 CYP2E1 DLD DNAI2 DNAJB4 ELOVL6 ENPP1 ETS1 FAM182B FASTKD5 FZD2 FZR1 GJD2 GLRX GMNN GPR137 HACL2 HLA-DRA HUNK HUS1 IFT81 IGHMBP2 IL6ST INTS9 ITGB1BP1
JPH3 KAT7 KCNS1 KDM6A KHDRBS3 KLHL26 KLHL9 KRT5 L1CAM LDLRAP1 LMO4 LMX1B LPAR2 LSM14A MAPK14 MARS1 MLEC MOG NASP NPAS2 NPR1 NR3C1 NRCAM NRG1 NRSN2
NRTN NRXN2 OR10J1 P2RY13 PAIP1 PCBD1 PCNA PEBP1 PHKA1 POLR2I POU4F2 PPIC PRPF18 PRR14 PRY SNX11 ST6GAL1 ST8SIA2 SYNRG TADA3 TAPBPL TGFBR2 TJAP1 TNFAIP8 TNFRSF9
TRAPPC6A UBR7 USP15 WASHC3 XPNPEP1 YWHAE

Down-regulated or lower (47):
- ABCA5 (ATP binding cassette subfamily A member 5)
- ZNF862 (zinc finger protein 862)
- ASMTL-AS1 (ASMTL antisense RNA 1)
- ADCY2 (adenylate cyclase 2)
- CEMP1 (cementum protein 1)
- PPP1R17 (protein phosphatase 1 regulatory subunit 17)
- CMC2 (C-X9-C motif containing 2)
- CDH2 (cadherin 2)
- AGAP2 (ArfGAP with GTPase domain, ankyrin repeat and PH domain 2)
- BABAM2 (BRISC and BRCA1 A complex member 2)
- AFM (afamin)
- DEPDC5 (DEP domain containing 5, GATOR1 subcomplex subunit)
- TSPOAP1 (TSPO associated protein 1)
- ALDH18A1 (aldehyde dehydrogenase 18 family member A1)
- NOP14-AS1 (NOP14 antisense RNA 1)
- FAM135A (family with sequence similarity 135 member A)
- ATPAF2 (ATP synthase mitochondrial F1 complex assembly factor 2)
- FMO2 (flavin containing dimethylaniline monoxygenase 2)
- KTN1 (kinectin 1)
- AKR1C1 (aldo-keto reductase family 1 member C1)
- FAM215A (family with sequence similarity 215 member A)
- ERG (ETS transcription factor ERG)
- ASCL3 (achaete-scute family bHLH transcription factor 3)
- C5 (complement C5)
- C1orf159 (chromosome 1 open reading frame 159)
- ARHGAP25 (Rho GTPase activating protein 25)
- CLDN7 (claudin 7)
- ST3GAL5 (ST3 beta-galactoside alpha-2,3-sialyltransferase 5)
- CSTF1 (cleavage stimulation factor subunit 1)
- ILK (integrin linked kinase)
- ERBB2 (erb-b2 receptor tyrosine kinase 2)
- DNAL4 (dynein axonemal light chain 4)
- DCHS2 (dachsous cadherin-related 2)
- CENPM (centromere protein M)
- CSH1 (chorionic somatomammotropin hormone 1)
- TNFRSF4 (TNF receptor superfamily member 4)
- CCL11 (C-C motif chemokine ligand 11)
- ARTN (artemin)
- BTC (betacellulin)
- DLK2 (delta like non-canonical Notch ligand 2)
- C6orf62 (chromosome 6 open reading frame 62)
- CCDC33 (coiled-coil domain containing 33)
- CD33 (CD33 molecule)
- FAM163A (family with sequence similarity 163 member A)
- GATA3 (GATA binding protein 3)
- DOCK2 (dedicator of cytokinesis 2)
- CRHR1 (corticotropin releasing hormone receptor 1)

Set: CPC002 HA1E 24H-mdl-28170-10.0
